Gene list: Muc2 "missense mutation (G9492A, Accession AJ511872) resulting i mouse GSE9913 sample 1057
Species: Mus musculus
Database: Enrichr library Gene Perturbations from GEO
Study: GSE9913
Set type: genes differentially expressed after knockdown, knockout, mutation or overexpression of the named gene
Resource: http://www.ncbi.nlm.nih.gov/geo/

Up-regulated or higher (406):
1110059E24Rik, 2200002D01Rik, Abcg2, Abracl, Acot10, Acot9, Acsl5, Actb, Actg1, Actn4, Actr3, Agpat2, Agr2, AI747448, Akr1a1, Akr1b8, Anxa1, Anxa2, Anxa3, Anxa8, Ap3s1, Apobec1, Aqp4, Aqp8, Areg,
Arf4, Arf6, Arl1, Arln, Arpc2, Arpc3, Arpc5, Asns, Atp11b, Atp12a, Atp5f1a, Atp5mc1, Atp5mc3, Atp5me, Atp5mf, Atp5mj, Atp5mk, Atp5pb, Atp5pf, Atp6v0e, AW112010, B3galt5, BC030870, BC094435, Blnk,
Bud31, Bzw1, C1qbp, Calm1, Calm2, Calml4, Calr, Capg, Capn2, Capns1, Capza1, Capza2, Casp8, Ccdc71l, Ccna2, Ccng1, Ccng2, Cct6a, Cd38, Cd74, Cdc42, Cdh17, Cdk1, Cdkn1a, Cept1,
Cfl1, Chchd1, Chchd10, Chchd2, Chmp2b, Cib1, Ckmt1, Cks2, Clca4a, Cldn3, Cldn7, Cldn8, Clec2h, Clic1, Clrn3, Cmas, Cmpk1, Cox5a, Cox6c, Cox7a2, Coxfa4, Cttn, Cyc1, Cystm1, Dek,
Dhx15, Dnajb9, Dsp, Dstn, Dusp6, Dynll1, Dynlt1a, Edf1, Eeig2, Efhd2, Eif1, Eif2s2, Eif4a1, Eif5a, Eif6, Emp1, Eno1b, Eps8, Erh, Erln, Ethe1, Ezr, Fabp2, Fam3b, Fam3d,
Gale, Gapdh, Gbp2, Gdi2, Ghitm, Gm10053, Gm10221, Gm10269, Gm11847, Gm12191, Gm13363, Gm13430, Gm16374, GM19420, GM20253, Gm3150, Gm3579, Gm4076, Gm6402, Gm6788, Gm8203, Gm8225, Gm9790, Gng5, Gprc5a,
Gpx1, Gpx2, Gsta1, H2ac23, H2az1, H3f3b, Hax1, Heph, Hif1a, Hint1, Hk2, Hmgcs1, Hmgn2-ps1, Hsd17b12, Hsd17b2, Hsp90aa1, Hsp90b1, Hspa5, Hspd1, Hspe1, Id1, Ifrd1, Igkv8-30, Iglc2, Iglc3,
Iglv1, Iigp1, Immp1l, Iqgap2, Irf1, Jchain, Klf4, Kpna2, Krt18, Krt19, Krt20, Krt8, Lad1, Lamtor1, Lbr, Ldha, Lgals3, Lgals4, Litaf, LOC100048552, LOC100503721, LOC100504949, LOC433053, LOC630855, Lrp10,
Lrrc59, Lsm3, Ly6a, Ly6c1, Magoh, Mal2, Manf, Map2k1, Mboat1, Mcfd2, Mdh2, Mgat4c, Mgst1, Mgst3, Mid1ip1, Misp, Mki67, Morf4l2, Mrpl12, Mrpl20, Mrps18c, Mrps6, Ms4a8a, Msmo1, Mxd1,
Myh14, Naa38, Nars1, Nckap1, Ndufa5, Ndufa6, Ndufb11, Ndufb4c, Ndufb5, Ndufb6, Ndufc1, Ndufc2, Nme1, Nme2, Nop10, Npm1, Nupr1, Nus1, Oaz1-ps, Odc1, P4hb, Pate14, Pate4, Pcbp1, Pcna,
Pdcd10, Pde9a, Perp, Pgam1, Pgd, Pgk1, Phlda1, Pkm, Plac8, Plek2, Plp2, Pls1, Plxna1, Pnp, Pof1b, Pomp, Ppa1, Ppia, Ppib, Ppp1ca, Prdx1, Prdx5, Prr13, Psma2, Psma3,
Psma4, Psma7, Psmb3, Psmb4, Psmb7, Psmd14, Psmd6, Pxmp2, Pycard, RAB1, Rab11a, Rac1, Ran, Ranbp1, Rap1b, Rars1, Rnh1, Rpl11, Rpl15, Rpl22, Rpl22l1, Rpl26, Rpl34, Rpl35, Rpl36al,
Rpl38, Rpl39, Rpl41, Rpl7, Rps14, Rps18-ps6, Rps2, Rps24, Rps27a, Rps27l, Rps3, Rps3a1, Rps7, S100a10, S100a11, S100a14, S100a16, S100a6, Sar1b, Sat1, Sbp, Scd2, Sdcbp2, Sec23b, Sec61b,
Sec61g, Selenok, Sem1, Semg1, Serp1, Serpinb1a, Serpinb6a, Sf3b6, Sfn, Sgk2, Slc13a2, Slc25a16, Slc25a24, Slc2a1, Slc35b1, Slc6a8, Slirp, Slpi, Smdt1, Smim15, Snrpd2, Snrpe, Snx3, Spcs1, Sprr1a,
Sptssb, Sqle, Sqor, Sqstm1, Sri, Srp19, Srp54a, Srp9, Ssr3, St6galnac6, Sult1b1, Sumo2, Sval1, Svs3a, Svs4, Svs5, Svs6, Tax1bp3, Tbca, Tfrc, Tgtp1, Timm23, Timm8b, Tkt, Tma7,
Tmem126a, Tmem165, Tmem50b, Tmsb10, Tomm20, Tomm5, Tomm6, Tpi1, Tpm4, Trim15, Tspo, Tuba1b, Tuba4a, Txn1, Ubc, Ube2c, Upp1, Uqcr11, Uqcrb, Uqcrc2, Uqcrfs1, Uqcrh, Vamp8, Vasp, Vcp,
Vdac2, Vil1, Wars1, Ywhab, Ywhaz, Zdhhc13

Down-regulated or lower (193):
1810065E05Rik, Abcb1a, Acta2, Actg2, Adamdec1, Adh1, Adipoq, Aldh1a1, Aldh1b1, Amy2a4, Ang, Ang4, Aoc1, Appl2, Aqp1, B2m, B4galnt2, Bkgd, Btg1, Ca1, Ca2, Ca3, Ca4, Cald1, Capzb,
Cav1, Ccl6, Cd24a, Cdhr5, Ceacam1, Cel, Cela1, Cela2a, Cela3b, Ces2c, Cfd, Clca1, Clk1, Clps, Cnn1, Coxfa4l3, Cpa1, Cpe, Crip1, Csrp1, Ctrb1, Ctrl, Ctss, Cyp2c55, Dcn,
Dio1, Dmbt1, Dpt, Eef1a1, Erdr1x, Ero1a, Fcgbpl1, Fhl1, Flna, Fth1, Fxyd4, Gas6, Gdpd1, Gm10335, Gm10709, Gm1123, Gm5485, Gm5526, Gpr15lg, Gsdmc2, Gsdmc4, Gvin5, H1f2, H2-K1, H2-T23,
Hadh, Hepacam2, Hexb, Higd1c, Hmgcs2, Hpd, Hpgd, Hspb1, Ifit1, Ifit1bl1, Igkv6-23, Itm2b, Klf5, Klk1, Klk1b9, Lgals1, Lgals3bp, Lgals9, LOC100503055, Ly6e, Lypd8, Lypd8l, Malat1, Mep1a, Mgp,
Morf4l1-ps1, Mptx1, Mtch1, Muc17, Muc2, Myh11, Myl9, Mylk, Neat1, Oas1a, Oasl2, Oat, Ogn, Pabpc1, Pcp4, Pdcd4, Pdzk1ip1, Pigr, Pnlip, Pnliprp1, Pnliprp2, Postn, Prdx6, Prnp, Prss2,
Prss3b, Reg1, Reg4, Retnlb, Retreg1, Rgs5, Rnase1, Rnase4, Rnf186, Rpl10, Rpl13, Rpl17, Rpl17-ps10, Rpl18, Rpl23, Rpl23a, Rpl27a, Rpl28, Rpl3, Rpl37a, Rpl6, Rpl7a, Rpl8, Rpl9, Rps21,
Rps26, Rps27rt, Rps28, Rps6-ps4, S100g, Scin, Sectm1b, Selenbp1, Selenop, Slc20a1, Slc26a2, Slc37a2, Slc40a1, Slfn4, Sparcl1, Spink1, Spink4, Sprr2a1, Sult1a1, Sult1d1, Sycn, Synm, Tagln, Taldo1, Tent5a,
Tff3, Tgm3, Tmt1a, Tns4, Tpm1, Tpm2, Tppp3, Tpt1, Try5, Tsc22d1, Txnip, Ubb-ps, Ubg, Ugdh, Ugt1a10, Vdac3, Vdr, Xist
